Organism: Homo sapiens
Source: Enrichr library LINCS L1000 Chem Pert
Set type: genes differentially expressed after treatment with a drug or compound
Resource: https://clue.io/

Up-regulated or higher (24):
ACAA2, ALDH7A1, ALG12, ASMT, ATF2, AURKA, C11orf71, CAPN10, COPZ2, CYP51A1, DYRK1B, HAVCR1, HOMER2, HSPA1L, IFNGR1, INTS9, JPT2, MAP2K2, MEAK7, NCR3, PPFIBP1, PRCP, PTMA, TCERG1

Down-regulated or lower (16):
HFE, CASP1, MELK, AP1S1, CUL9, CALU, TMEM258, GAPDH, BTD, CARMIL1, OXA1L, ADH5, PTK2B, ANK1, HOXB8, TP53BP1

Set: CPC018 A375 6H-mebendazole-10.0
